# dimethyloxalylglycine GDS2759 mcf7:105

Organism: Homo sapiens
Source: Enrichr library MCF7 Perturbations from GEO
Set type: genes differentially expressed in MCF7 cells after a perturbation
Resource: http://www.ncbi.nlm.nih.gov/geo/

Up-regulated or higher (372):
SAMD4A, GPR87, PIM1, PTPN21, SLC2A1, TBC1D3F, OPN3, PIK3IP1, HLA-C, ZNF185, RUNX1, INHA, MAGED4B, CREBRF, RNASE4, TMEM263, SLC6A6, ATXN1, CEMIP, MT1X, ADORA2B, UGT1A8, GPR146, PPME1, MBNL2,
HERC3, MMP11, PLAC8, PDK3, AFF1, CADM1, MPI, WSB1, SERTAD2, SERGEF, TANC2, EIF1, PAG1, ERRFI1, KDM3A, TMEM123, F2RL1, CBLB, CTNNAL1, SPRR1B, FNBP1, UACA, EHD2, POFUT4, TUBB6,
KMT2E, CCDC83, DTNA, MXD1, SC5D, DHRS3, TNFAIP8, PFKP, APAF1, PDK1, PLAUR, IRF2BP2, ARID3A, SLC12A4, GALNT18, CXCR4, BACH1, VPS37D, FNDC3B, EGLN3, C11orf96, VEGFC, SRPX, BNIP3L, GPR137B,
DPYSL4, P4HA1, MTUS1, HEY1, CYB5A, BPIFB2, TMEM45A, VEGFA, VTCN1, ANGPTL4, IGFBP3, LOXL1, PXDN, NDRG1, RLF, RIPK4, ADPRM, STC2, IGFBP5, DSC2, CIART, ABCC4, GPI, GJA1, CITED2,
C3orf52, HACL2, BNIP3, GYS1, ST8SIA6, ASPH, SPINK1, GBE1, TMTC2, CA5B, CSRNP1, SPTAN1, TES, TXNIP, PGK1, SYNGR3, DDIT3, TP53INP2, HECA, LIF, BHLHE40, ENO2, LXN, FOS, AHNAK,
CCNG2, CAV1, FAM13A, NOL3, MAP7D2, TIPARP, LIN7A, EGLN1, PGAM1, ZSWIM4, ITGB4, TSPAN5, RNMT, PBXIP1, DDIT4, CDC42EP1, SAMTOR, GPRC5A, CA9, EFHD1, EDN1, THEMIS2, CTAGE6, ETV4, PCGF5,
CSRP2, SPOCK1, BLCAP, SAV1, STC1, S100A4, TRIB2, NCKIPSD, FZD7, S100A6, HK2, KLHL24, ALDOC, SLCO2A1, PPFIA4, NAMPT, CRISPLD2, ELL2, ITGB6, STYK1, NFIL3, ZNF395, CD55, TUBB2A, MSANTD3,
RNF183, OPTN, B4GALT4, ITPR1, SAP30, CEACAM5, KLF4, CLDN12, CXCL8, PLOD2, CCDC28A, NEBL, NECTIN4, MYC, TUFT1, KLF6, STBD1, JUN, ERO1A, PYGL, RSBN1, DLL1, PPP2R2A, ZNF84, LRP1,
CLK1, GALNT4, ARRDC4, PCOLCE2, YPEL1, SCARB1, AK4, KDM5B, GPAT3, TGFBI, AHDC1, KCTD11, MPZL2, CD109, RASD1, PFKFB3, PPP1R3C, SDC4, AMIGO2, GLRA3, GLCCI1, RGCC, MT1M, RNF122, TNIP1,
DAAM1, PHLDA1, BAIAP2L1, TUBA1A, CRKL, ECE1, GPR37L1, ANXA1, NMB, SLC29A4, SERPINE1, LDHA, FANK1, ZNF175, ALOX5, SH3GL1, RRAGD, CKB, SAT1, RYBP, PDGFB, LRRC8C, INSIG2, PPP2R5B, KRT17,
PGM1, AREG, PRMT2, THAP8, SCNN1B, TMEFF1, ITGA5, ITGA2, F2R, MANBA, MIMS1, VLDLR, HLA-B, TMEM45B, PNRC1, GPNMB, LAMB3, SLC38A2, DPYSL2, ID2, MXRA7, CD44, TMEM74B, ANO6, PFKFB4,
KRT15, LOXL2, DEGS2, HBP1, FLNB, ANKRD37, YEATS2, QSOX1, SHB, BACE2, PPP1R15A, PGM2L1, PTPRK, DIPK2A, PNMA2, DSP, HLA-DRB5, ARHGEF10, DNASE1, PLIN2, KRT16, MYEOV, P4HA2, OGA, CLK3,
WWC2, EEF2K, GRB10, MLF1, HES1, RAI14, ACAP1, CSGALNACT1, HILPDA, SWAP70, DST, PRELID2, EFNA1, FAM107B, PKD1, PPP1R13L, ISG20, CCN5, TMEM94, WEE1, MALL, ANG, INHBA, COX20, MMP13,
MT1H, BRI3, SPAG4, DPCD, LAMC1, LIMCH1, EGR1, KLF10, SH3GL3, ALOX5AP, S100P, TRIB3, SLC16A9, MIDEAS, OLFML2A, RND3, RIOK3, RAB32, PTPRN, TRIO, GARRE1, ADM, RIMKLA, ADGRF4, SOX9,
CLDND1, SLC9D1, MCCC2, SLC17A5, UPK1A, PAM, FOXO1, ANKZF1, TRIM29, CAPN2, B3GNT4, LAMC2, ADA, LOX, OTULINL, SLCO4A1, RNF144A, GDF15, S100A2, TSC22D2, S100A3, SVIL

Down-regulated or lower (228):
ACOT4, ACOX2, ACSS1, ADAT3, ADCY5, ADCY9, ADORA1, ADRA2C, AGR3, AKR1B10, ALDH3B2, ALDH4A1, ANAPC7, ANXA9, APEH, ARFRP1, AUNIP, BMP7, BRINP3, C11ORF48, C9orf152, CALM1, CALML5, CBX6, CCDC86,
CCND3, CDH26, CDK5, CENPM, CHD4, CHID1, CITED4, CKMT1B, CNTNAP2, CORO1A, CRELD2, CSTF3, CTPS1, CXCL12, CYB561A3, CYSRT1, DAGLA, DDX20, DDX28, DGAT2, DNAJC22, DOK7, DOLK, DPH2, E2F2,
EEF2KMT, EIF2B3, EML3, EMP2, ENTPD8, ETNK2, FAM43A, FBP1, FBXL6, FBXO27, FGD3, FICD, FOXRED2, FPGS, FZD9, GABBR2, GBA1, GCAT, GDPD3, GINS4, GLA, GNA14, GON7, GPS1, GRWD1,
HAGHL, HEXIM1, HGH1, HIF1A, HMBS, HPDL, HS3ST3A1, HSH2D, IDH3A, IFT27, IGFLR1, IPO4, ISOC2, ITPK1, KCNJ8, KYNU, LMX1B, LOC284379, LPCAT3, LRR1, LRRC26, MAOB, MAP4K2, MARS1, MCEE,
MCRIP2, MESP1, METRN, METTL1, MMP25, MOCOS, MPV17L2, MRPL12, MRPL38, MSTO1, MSX1, MTARC1, MUTYH, NAAA, NDOR1, NDUFAF6, NHERF1, NINJ1, NOC4L, NUDT16L1, ODC1, OTUD6B, PACSIN1, PARD6A, PAXX,
PCDH19, PCP4, PCYT2, PDCD2L, PDF, PDZK1, PIERCE1, PIGM, PIGW, PKP1, PLBD1, PLLP, PLXDC2, POGLUT1, POLE2, POLR1G, POLR3H, POLR3K, PRXL2B, PSME2, PSMG3, PTGES, PYCR3, RASL10B, RBM24,
REEP6, RFX5, RGS16, ROGDI, RPS15, RRP36, RRP7A, RRP9, RRS1, RTN4IP1, RUVBL1, SCAMP5, SCFD2, SCNN1A, SDF2L1, SDSL, SELENBP1, SEMA3F, SEPHS2, SFXN2, SGK1, SIGIRR, SLC12A9, SLC24A3, SLC25A10,
SLC25A15, SLC25A19, SLC27A4, SLC2A6, SLC33A2, SLC35C1, SLC38A12, SLC39A8, SLC43A2, SLC47A1, SLC5A6, SLCO3A1, SOBP, SOCS2, SOX18, SPDEF, SPOUT1, SRM, SRSF1, ST6GALNAC4, STMN3, SULF1, SURF2, SUSD3, SYT12,
TAF9B, TAFA5, TEDC2, TELO2, TGFB3, THBD, TLN2, TM7SF2, TMEM138, TMEM26, TMT1A, TMT1B, TOMM40, TRAPPC14, TREX2, TSPAN4, TST, TTC13, TTC39A, TUBG1, USB1, VARS1, VMA12, WDR4, WDR46,
WDR77, ZG16B, ZNF689

Study: GDS2759
